Organism: Homo sapiens
Source: Harmonizome dataset LINCS L1000 CMAP CRISPR Knockout Consensus Signatures
Set type: gene perturbation
Association: gene-gene associations by differential expression of gene A following perturbation of gene B
Measurement: gene expression by L1000 assay

Increased expression (248):
RPS4Y1, NELL2, PAK1, IFRD2, AP1S2, STEAP1, AKAP12, ACTN1, DHRS3, ANO10, CYBB, NQO1, GCA, RARRES1, FCER1A, ARG1, PIK3CD, KYNU, EIF5A, LYPD1, SNCA, SRC, LTB, ELAVL1, HAL,
NHS, MNDA, LCN2, CCL20, WASHC4, NQO2, JMJD6, ACP3, PTGER3, ELANE, SAMHD1, DNTT, ATP6V1D, SLC16A1, TCEAL2, CASP2, ZDHHC6, CAMK2N1, SELL, LST1, WDR7, RARRES2, IL7R, HOMER2, NUDT9,
ITGB3, CA2, ANXA3, MYRF, MPHOSPH8, S100A7, CDK14, PLOD2, CXCL8, AK4, CNPY3, CCR2, RNF167, ENO2, ALDH1A3, DHRS2, SLC5A6, PDZK1IP1, AOX1, FCN1, FAM111A, CARMIL1, TARP, BLVRB, MSL1,
FOXO1, MKI67, SORL1, DEFB1, ZNF91, ACP6, ZNF200, CHEK2, GLIPR1, TGFB3, LYST, CSGALNACT1, CCK, RNF130, DMTF1, KIF1B, HNRNPL, SLAMF7, SLC4A1, BID, GSTT1, ZNF318, MYBL2, DHTKD1, BNC2,
OCRL, C7, AASS, PRKCA, PI3, CRYBG3, CYP4F3, HPD, CARHSP1, BANK1, ITIH2, HK3, UBA6, TCN1, LYZ, ABCC3, LRP4, HSD11B1, MSRB1, CDSN, TFF1, APOBEC3A, PXDN, CYP4F2, FHOD3,
PIP4K2A, MMP10, ZC3H13, IL6ST, GLG1, SLC6A8, FAR2, LOX, PTGES, KLK10, ERAP2, PDE4B, SERINC3, TMC5, PACSIN2, RNASEH2A, NUDT4, EPN2, NANOG, DCXR, CLEC4A, SCNN1A, SERPINB8, SLC16A2, DCBLD2,
PEX11A, MRPL57, MS4A3, SLC31A1, CHI3L1, PRKCB, LILRA2, BIRC3, AKAP8, SLC12A8, GFPT2, LRP8, RBM39, CDA, ZNF432, CDC42SE1, NDC1, CACNA2D3, DNAJA3, IKZF1, EIF2S3, PECR, NTS, RAD54B, BMP4,
SIRPA, ZFAND5, WDR43, CALML5, ASAP1, SHTN1, SRPX2, TNFRSF12A, CD2, AZGP1, RRS1, ALG8, CLGN, S100A12, CEACAM8, PLBD1, CLNS1A, ZYX, MUC5AC, STX10, FGFR1, HEATR1, PDZD2, CYP1B1, HILPDA,
BIRC5, PRKD1, ROBO1, NOP16, HSPD1, SLC2A5, SLC4A4, CFI, SHCBP1, HSPH1, SALL1, VAMP5, INSR, AXL, DEFA4, DLGAP5, CORO1C, MGAM, CHAF1A, MYDGF, ASH2L, KMO, SERPINB9, NOD2, ODAM,
ENTPD1, REG1A, ASF1B, ALDH2, EFEMP2, LTA4H, SLC12A2, MMD, ST3GAL6, LIN7A, DHRS9, IRF8, IRS2, NEDD4, CHRDL1, HACD3, PRTN3, SRSF6, ATXN7L3B, NVL, SET, BPHL, EIF1AY

Decreased expression (248):
MAP7, SSBP2, TM4SF1, RNASE1, KRT19, GRIA2, AQP1, DLK1, GAPDH, GNAS, PMP22, CXCL14, RHOBTB3, HPGD, BASP1, IL6, ADIRF, ECM1, PDGFRA, MAGEA3, PTGS2, PEG10, TNNT1, SGK1, DYNLL1,
RTN2, DNAJC12, CLEC3B, FGFR3, AQP3, TXLNA, HOPX, C1QB, KRT5, NNMT, C1QA, APOD, PROM1, SIK1, STXBP2, SNAP25, NUPR1, SPINK2, CTSD, NTRK2, RNF19B, HMGN3, BEX4, TCIM, EFHD1,
LIMCH1, TPSAB1, PELI1, KRAS, RGCC, LY6E, IFI27, XIC, BTBD3, STAB1, ABCG1, HEY1, GADD45A, TAC1, ANGPT1, MRPS30, SCGB1D2, MB, PERP, SLC16A6, WASL, ACTA2, GGT1, EGFL6, OLFML2A,
MMP1, GJA1, PLXND1, MTCL1, CPA3, SCGB2A1, LAMA5, LAMB1, SQLE, DOCK9, KRT6B, SMAD7, PCSK6, FOLR1, TPPP3, TSPAN13, SMYD3, COL15A1, SERPINI1, S100A11, JCHAIN, POSTN, SGCE, SAMSN1, ADGRF5,
THBD, MEIS1, PTGDS, NPY1R, SWAP70, IGFBP4, GREM1, EMP1, NEFM, ITM2A, CLU, PRKCZ, SPRY1, GABRP, FABP4, RFTN1, LPAR1, ZDHHC11, SPAG6, CHGB, LGALS1, DUSP5, KRT6A, TIMP3, EPS8L2,
PDGFD, MYH11, CCNA2, IGF2BP3, ATP2A2, HMGB3, DSP, SCRG1, AHR, EPHX1, HGF, LUM, SLC27A6, KRT17, ENTPD3, ENTREP1, TTN, KAZN, MLLT3, SLC26A2, SLC7A5, CCNG2, PTPRD, RGS1, SIKE1,
IER5, STK26, TXNIP, ID1, CEBPA, MBL2, KRT14, GNG11, ARHGAP29, MAOA, CDKN1C, MACROD1, NEAT1, RGS16, AMIGO2, PTP4A3, EXPH5, COL2A1, DCLK1, CD34, PKM, IFITM1, IL1B, RASGRP3, KRT7,
SCPEP1, FABP5, PXDC1, CD14, CRIP1, ISL1, BTG2, TCF4, MAF, AEBP1, RAPGEF5, GPNMB, CHMP2A, SMPDL3A, COLEC12, MYLIP, TIMP1, PKP1, MAGED1, BICC1, AUTS2, TRIM8, TSPAN12, PLXNA2, RET,
TAGLN, GGTLC1, NFASC, KRT18, STMN2, RAD21, DNMT3A, EEF1A2, REV3L, TCEAL9, PHACTR2, LDLRAD4, CD163, TOB1, ATP1B3, EVA1B, NRIP3, SEMA6A, FGF9, PCSK1, FUCA1, MTMR1, IGFBP2, PTK2B, VAMP2,
NPEPL1, CHKB, ADAMTS1, DAB2, BCL7B, COIL, DLX5, MACROH2A1, PRAME, TRIM29, ADRA2A, INSM1, GNAI1, VTCN1, CPB1, CHN2, DPYSL2, ERG, AKR1B1, PLTP, ADARB1, DUSP11, NOTCH1

Gene list: IL21R
interleukin 21 receptor. The protein encoded by this gene is a cytokine receptor for interleukin 21 (IL21). It belongs to the type I cytokine receptors, and has been shown to form a heterodimeric receptor complex with the common gamma-chain, a receptor subunit also shared by the receptors for interleukin 2, 4, 7, 9, and 15. This receptor transduces the growth promoting signal of IL21, and is important for the proliferation and differentiation of T cells, B cells, and natural killer (NK) cells. The ligand binding of this receptor leads to the activation of multiple downstream signaling molecules, including JAK1, JAK3, STAT1, and STAT3. Knockout studies of a similar gene in mouse suggest a role for this gene in regulating immunoglobulin production. Three alternatively spliced transcript variants have been described. [provided by RefSeq, Jul 2010] (NCBI Entrez Gene Database, 50615)
Link: https://ncbi.nlm.nih.gov/gene/50615
